# Sst Pv Single Lhx6 GSE114553 1

Organism: Homo sapiens
Source: Enrichr library RNAseq Automatic GEO Signatures Human
Set type: genes differentially expressed between conditions of a GEO RNA-seq study

Up-regulated or higher (250):
ABAT, ABI2, ACVR2A, ACVR2B, ADD2, ADGRB1, ADGRL1, ADGRL2, AFDN, AFF2, AGPAT4, AMOT, APC2, ARID1A, ARX, ASCL1, ASTN2, ATCAY, ATP11A, ATP1B2, ATRNL1, AUTS2, BAZ2B, BCL11A, BCL7A,
BCR, C11orf96, CA11, CACFD1, CACNA1B, CASTOR3P, CBFA2T3, CBX2, CBX5, CCDC88A, CDKN1B, CELF5, CENPV, CERS6, CHD7, CLASP1, CNTFR, CPT1C, CRTC1, CSMD1, CTNND2, CUX1, CUX2, CYTH2, DACH1,
DCAF7, DCC, DCHS1, DCLK2, DCX, DDX17, DLGAP1, DLL1, DLL3, DLX1, DLX2, DNER, DOC2B, DOK6, DPYSL5, DTX1, ELAVL2, ELAVL3, ELFN1, EP400, EPB41, EPHA5, EVL, FAM117B, FAM157A,
FAM168A, FAM222A, FBN3, FEZ1, FEZF1, FGF13, FGFR2, FOXG1, FRAS1, FXYD6, GABBR1, GABBR2, GLCCI1, GOLGA2P7, GPC2, GPM6A, GRIK3, GRIN3A, GTF2IP1, H1-0, H1-10, H2BC21, HDAC4, HIP1, HTATSF1,
ID2, IGF2, IGLON5, INSM1, IPO5P1, KAT6B, KBTBD6, KCNC3, KCND3, KDM5B, KDM6B, KIAA1549, KIAA1958, KIF1A, KIF26A, KMT2A, LHX6, LMO4, LMTK1, LRRC4B, LSAMP, LTBP4, MACROH2A2, MAP2, MAPK10,
MARCHF6, MARCKSL1, MASP1, MCC, MCF2L, MEIS1, MEX3A, MGAT3, MIR9-1HG, NALCN, NASP, NBEA, NCAM1, NCAN, NETO2, NGEF, NKX2-1, NKX2-2, NLGN2, NMNAT2, NNAT, NOL4L, NOVA1, NOVA2, NPY,
NR2E1, NRARP, NREP, NRXN2, NUDT10, NUMA1, NUP210, PAK5, PCDH17, PEG10, PGAP1, PHF2, PHF21B, PIK3R3, PLEKHG4B, PLPPR3, PLPPR4, PNISR, PODXL2, POGZ, POU3F1, POU3F2, POU3F3, PPP1R13B, PRR12,
PRR36, PRRC2B, PRTG, PTCH1, PTPRD, PTPRS, PTPRT, RCOR2, RP11-206L10.2, RTL5, RTN3, SAMD14, SATB1, SBK1, SCN3A, SEMA6C, SEPTIN3, SETBP1, SFPQ, SLC22A17, SLC24A3, SLC25A36, SLC32A1, SLC35E2B, SLC4A8,
SLITRK5, SMARCA4, SOBP, SOX11, SOX2, SOX3, SOX4, SOX6, SRCIN1, SSBP3, ST8SIA2, SYNE2, SYT1, SYT6, TET3, TIA1, TLE1, TMCC3, TMEFF1, TMEFF2, TMEM255A, TMTC2, TNRC18, TOX, TOX3,
TRIB2, TRIL, TRIM2, TRIM67, TSHZ1, TSPYL4, TTC28, TUB, TUBB3, TXNIP, UNC5C, UNC5D, USP11, WNK2, YPEL1, ZFTA, ZIC2, ZIC3, ZNF117, ZNF516, ZNF536, ZNF618, ZNF704, ZNF711, ZSWIM5

Down-regulated or lower (250):
PLXND1, COL4A1, THY1, INF2, FLNC, ACTA2, HMGA1, PALM2AKAP2, CITED2, S100A6, IGFBP5, NTN4, CAPN2, GALNT10, LTBP2, SEC23A, DSP, OLFML2A, SPARC, THBS1, ACTN1, GFRA1, FAM114A1, CYP1B1, WNT5B,
PTX3, VCL, PIEZO1, FOSL2, PTPRM, AEBP1, RRBP1, ADAMTS1, APOE, TLN1, ITGAV, PDGFRB, SEMA3C, GNG12, CDKN2B, CLIC1, PDLIM1, CDC42EP1, ACTG2, AHNAK2, MGLL, G6PD, P4HB, TRAM1, SHMT2,
SLC7A11, GAS6, SPON2, ITGB1, KIFC3, PERP, ALDOA, DHCR24, CD44, S100A11, COL6A3, TNS3, CSRP1, SEC24D, ARL4C, ADGRA2, COL1A1, COL18A1, TIMP2, EIF6, LOX, TNFRSF12A, BCAT1, MMP2, SQSTM1,
ANXA1, THBS2, SYNPO, CARD10, SHC1, LOXL1, AHNAK, CLDN1, MYH9, FRMD6, LOXL2, ASS1, IGFBP4, FBN1, WDR1, STC2, SPATS2L, CNN1, ENO1, LRP10, HTRA1, SLC1A5, CAV1, DLC1, FTL,
HSPB1, ESYT1, CD151, MAN2A1, TAGLN, S100A16, RGS4, EMILIN1, COL3A1, LAMB1, AKAP12, SERPINH1, CCN1, UBASH3B, MICAL2, CRIM1, PYCR1, TGFBR2, CSPG4, SH3BP4, PFKP, RHOC, SLC3A2, HLA-C, ZFP36L1,
P3H2, MYOF, MYO1C, YBX3, CALU, BGN, HSPG2, GLS, FBLN2, ITGA5, PTPN14, PXDN, OGFRL1, TGFB1, DAB2, EHD2, ITGA11, MVP, SLC20A2, TUBB6, UGCG, TAGLN2, OXTR, B2M, IGFBP7,
PHLDA1, CALD1, MSN, BMP1, TAPBP, COL6A1, ARHGAP29, COL6A2, ITGA3, SDC4, HLA-B, CCND1, TSPO, MTHFD2, FLNB, LDHA, COL12A1, NEDD9, NIBAN2, ALCAM, IER3, CLSTN2, ZNF469, IRAK1, SERPINE1,
DDR2, COL1A2, COL5A1, ADAM12, ACTN4, TPM2, LIF, MYLK, CD63, LGALS3BP, FOXD1, MAMDC2, PAPPA, TGFB2, ALPK2, PFN1, ZYX, LDLR, ITPRID2, TNC, PLAT, PRSS23, DCBLD2, GARS1, HBEGF,
ANKRD1, VIM, RCAN1, TIMP1, TRIB3, COL4A2, KRT18, CD248, NQO1, ECE1, FTH1, FSTL1, LAMC1, TNS1, PHLDB2, EDIL3, DYSF, EMP3, QSOX1, CCDC80, AMIGO2, ANXA2, SCD, AXL, SLC7A5,
RRAS2, FN1, PLOD1, TUBA1C, AHR, PDLIM7, CAVIN1, MMP14, CHPF, ARPC1B, CREB3L1, COL8A1, MYL9, LGALS1, PLAU, C12orf75, FBLIM1, CDKN1A, EHD1, XBP1, PLEC, ITGB5, TACC1, LMNA, VASP

Study: GSE114553
